Gene set: Minodronic acid_SHP-77
Species: Homo sapiens
Database: Harmonizome dataset Tahoe Therapeutics Tahoe 100M Perturbation Atlas
Description: Minodronic acid perturbation in SHP-77 cell line (Tahoe Therapeutics)
Set type: drug perturbation
Association: gene-drug perturbation associations by differential expression of gene following drug perturbation
Measurement: gene expression by RNA-seq

Increased expression (100):
HSP90B1 MYH9 ENO1 NDRG1 GAPDH ADARB2 RPS3 RPL37A NR3C1 GBE1 VGF HSP90AB1 VEGFA ACTG1 LOC112694756 PLOD2 MT2A RPL37 ZFHX3 SGIP1 RPL3 CHGB RPL35 ASPH STC1
INHBA RPS12 HSP90AA1 RPS8 CAMK1D HYOU1 RNF213 PGK1 SPTBN1 PTMA ERRFI1 PDE4D MCTP1 APLP2 EYA2 FAT1 CTNNA1 GRB10 LIMCH1 MCL1 SMC1A IFI6 SCG2 FAM13A HIVEP2
CALR AKAP12 RPS27 EEF2 SIK2 ADAR RUNX1 STAT1 KLHL29 RPL26 TPM3 RPS17 RPL4 PAEP NUMA1 NEDD4L NCOR2 HUWE1 YWHAE DYNC1H1 RPS6 AHR BNIP3L PKM BACE2
SETX SRRM2 NFIB NANOS1 SLC6A6 P4HB ELL2 TOP1 IGFBP2 LDHA NCKAP5 EGLN3 EXT1 GOLGB1 PDE10A MYH10 MSN EEF1G SNAP25 UBR4 PNN FNDC3B LRRFIP1 PPP1R15A EFNA5

Decreased expression (100):
KCND2, GPHN, TENM1, GRIK1, PITPNM2, CALCA, SINHCAF, NALF1, RIT2, PCCA, ADGRL2, NCAM1, SLC35F4, NKAIN2, CCDC88A, FGF14, ARB2A, PDE4B, GPC5, KCNB2, CACNA1D, BCL2, RAD21, PHF14, GNAS,
SLC7A2, PACS1, COL22A1, MIS18BP1, NUCKS1, TOP2A, DGKB, WAC, MKI67, FARP1, SMC4, CAMTA1, AKT3, G2E3, TPM4, TYW1, ZBTB20, RIMS2, NOP58, AGMO, PITPNC1, DENND5B, CDH12, SASH1, CADM1,
DNAH5, TCF7L2, CENPF, GPCPD1, FUS, CYRIB, AGBL4, TENT5A, NR6A1, UBB, TNRC6C, BCLAF1, KIAA0586, MMP26, WRN, DNM1L, HELLS, CBX3, ARHGAP24, STXBP5L, JAM3, SCD, KPNB1, BTBD7, ASXL1,
TTK, FBXL17, CSNK1G3, NSD3, NOC3L, ASPM, PIAS1, HP1BP3, GABRB3, CHD7, FANCL, NFIA, MATR3, SRSF11, RICTOR, MARCKS, MARCHF6, TPX2, STAU2, PHIP, PUM3, PBX3, GATAD2B, ADGRL3, BMERB1
